# K562 XAV-939 1ΜM 24H

Organism: Homo sapiens
Source: Enrichr library Sciplex Drug Perturbation Signatures 2025
Set type: genes differentially expressed after treatment with a drug or compound
Resource: https://jaspar.elixir.no/

Up-regulated or higher (498):
LRIF1 ANP32B THAP12 DCP2 GAD1 QPRT TMEM41A TMEM192 UPF2 PDIA4 CTNNA1 GOLIM4 DCAKD CANX EP400 PIK3CA PTRH2 RBMX ZBTB20 SOD2 ASPM PRPS2 SLC2A13 ILF2 P2RX1
NEDD4 SLC25A13 EEF2 KCNK1 TTC3 XPR1 CDH12 HELQ TSPAN14 CCDC6 ATAD1 DYNC1LI1 SLC30A8 KDM6A PCSK6 MBD4 MBD5 LLGL2 GXYLT2 NR6A1 SCAP FANCI RHAG ARHGEF2 ATAD5
LAPTM4B RPLP1 LNX1 TGFB1 SIRAL2 NSRP1 KIFC1 RMND1 PARD3B NR2F2 UQCRH ITGA5 MRPS5 CHCHD3 SEPTIN6 SKA1 ARL15 DOP1A GYPC STK35 EMSY IGF2BP1 NDE1 ERBIN SCN9A
RPAP2 DTNBP1 MTRES1 LARP4 CCT4 PHF14 ATP13A3 GMPR USP8 PTGER3 PGPEP1 PLEKHA5 USP33 NPEPPS PDS5A FUT8 PMS2 WIPF2 CHML ARB2A CEP192 CEP95 CMIP ZZZ3 MAPKAPK2
ARHGAP35 WWP1 SLC24A1 GTF2IRD1 IMMP2L SCD TSEN2 TRAPPC8 RPLP0 PHF19 NCOA6 RPS6KA3 DCHS2 SLC6A8 RNFT2 HADHB TRNT1 DNAH14 MFGE8 RBM19 GALNT5 WDR70 BCAS3 VIM LRRC4B
ZNRF1 XRN1 SNX9 YEATS2 DIAPH1 NUP88 CCDC91 ANGPT1 TCERG1 MYADM PAXIP1 PIK3CG INVS RPLP2 SLC24A4 CLHC1 SEL1L NOSTRIN DEPDC1B MAU2 RNASE3 OS9 PPIB TRIP11 BCLAF1
PPP2R5C CSTPP1 RACK1 TRIM66 STXBP5 GNGT1 SRGAP2C CALM2 CALR ABHD18 TALDO1 PLAGL1 B9D1 DOCK8 FTH1 PRKAR2B HDLBP ZNF169 HMGCR GTF2E2 EIF4G3 TMEM263 ABHD2 BRWD1 YIPF5
POLR1B MACO1 ARHGAP11B PHIP MGME1 CFAP161 MLLT10 NAA35 ARHGAP6 SMG1 MMS19 WARS2 RHOBTB1 DCUN1D4 RSRC1 NAA25 PDE8A PTPRS ARID2 PIP5K1C SRPK2 HELZ AMOTL1 LIN54 LARP1
UBAP2 KMT2A NAT10 FDPS NUCB1 GABPB2 RBBP7 EEA1 OSBP ARF1 RPS5 CREB3L2 CD44 GABPB1 ADGRV1 RUNX1 ZBTB44 NOL10 USP48 LRIG2 ENPP3 UBR3 TMEM108 NCOR1 ATP5F1E
FKBP14 PIGN ST6GAL1 CASS4 KCNAB2 PRKCB AFG1L MACF1 ANAPC5 AP2A2 CENPT NUP155 ZNF426 MFSD12 PHACTR2 KCNQ5 ZNF395 LDAH MCAM CHD4 ADGRB3 STON2 FTL PCNT GGT7
PRKRIP1 LMAN1 ECI2 SOS2 RPL28 STX8 SIN3B GPATCH8 HNRNPA1 ANAPC16 RNASE1 TPX2 LRP8 ANKFY1 PIGK DARS1 SDCCAG8 CEP152 COMT QTMAN UTRN ATP5MC2 ZNF431 NUP62 WDR41
INTS10 POM121 MOB3B PDCD6IP TLK1 RNGTT PROC NLRP1 TUT4 RPS2 MTREX FXYD5 CTTN MICAL2 COX7A2 UBE3D TYW1 RPTOR TBL1X BTAF1 DPEP2 AARS1 YARS1 PUM3 MAP2K7
CALN1 TATDN3 NUCKS1 URB1 COP1 RPL11 COMMD10 MTA3 NLK RBM23 EPS15 ARTN MEF2C RPS12 HM13 CDC20 SUPT3H FARS2 TXNRD1 IKBKB ABO PIK3CB SUZ12 HAUS8 LARP4B
SLC25A37 TBC1D9B TPK1 PKN2 GPBP1L1 MMP12 MYO16 MAGT1 TBC1D5 NSD2 PCCA GDNF RIOK3 SFMBT2 USP6NL NCAM2 GNAQ RPL14 HSP90B1 ENSA AK3 MUSK HIBADH HMMR FGGY
IL12RB2 UBE3C FYCO1 NEMF ATP5F1A RPS16 ATP5F1D MLEC AATF MATR3 BACH2 MACC1 ARHGEF6 MND1 GOLM2 NDUFS1 FAF1 CNOT6L ANLN MYO18B KAT6A DLG5 LTBP1 STAT3 HBS1L
CREB1 MACROH2A1 SF3B3 ZCCHC7 CALU RPL23 ZNF251 SENP5 PRKD2 INSIG1 ATG10 PPP1R9B USP1 PRKDC EZH2 PSPH CNST PCBD2 CLIC1 PRDM2 ZNF586 FER SRGN ARID1A CCDC12
VWDE SLC35F5 ACADM UNK FUBP1 RPL23A TYW1B CENPE CLEC16A CCAR1 SASH1 ANXA4 RRM2B ZHX3 BRD10 WASHC5 ZNF500 CD55 CDC23 MCF2L2 CA8 VPS13C HNRNPAB RPS23 ZNF445
ABTB2 TMEM135 SRBD1 USPL1 SLC2A3 USP36 SNX29 MTDH MFSD6 HDAC8 KDM5B P4HB ATP11B ZDHHC17 ARHGDIA RAPGEF1 NVL ZNF746 PHF20L1 RBFOX2 ACTL6A MTOR UBE2L3 MYH10 MAPK6
RCSD1 PCMT1 BABAM2 HSPA5 PDLIM7 YWHAZ RSL1D1 ITPR1 F8 MAP4K4 GP6 PPP2R2D RPS8 CYRIB EXOC4 SNAP29 UBE4A INTS2 ALDH1A2 MBTD1 CARD11 CPED1 SLC13A3 FLNB COQ8B
VPS41 CTCFL KLHDC10 WDR73 NPLOC4 RPSA UQCRC2 DHX29 CERS6 AGPAT3 RTL10 BLMH MYO3B IGSF3 MAP2K5 LRIG1 WDR45 SLMAP KMT2C AFDN NUP214 SRFBP1 ZEB2

Down-regulated or lower (498):
ABCC1, ABCC4, ABHD5, ABL1, ABL2, ACBD3, ACLY, ACSL4, ACSM3, ACTN4, ACTR3B, ADAMTS14, ADD3, ADNP2, AFF1, AFG3L2, AGO2, AGO3, AGPS, AK1, AK2, ANAPC1, ANGEL2, ANK1, ANKRD11,
ANP32A, ANXA1, AOPEP, AP2M1, AP3B1, AP3D1, AREL1, ARHGAP18, ARID4A, ARL13B, ARL5A, ARL8B, ARMC8, ASF1B, ASH1L, ATAD2, ATAD2B, ATP2A2, ATP2A3, ATRX, ATXN2, ATXN3, BAZ1B, BBX, BCR,
BIN3, BNIP3L, BPTF, BRAF, BZW2, CADM2, CAPRIN1, CAPZB, CBFA2T2, CBX5, CCND3, CCNT2, CD2AP, CD59, CDC42BPA, CDC45, CDK6, CDK7, CDK8, CDKAL1, CDR2, CELF2, CEMIP2, CENPI, CEP128,
CEP85L, CERS2, CFH, CHD1, CIZ1, CLASP1, CLIC4, CLIP1, CMC4, CNNM2, COA1, COA7, COPA, CORO2A, CRADD, CSE1L, CSNK2A2, CTBP2, CTDSPL2, CTPS1, CUX1, DCAF10, DDX46, DEAF1, DENND5A,
DHX36, DIP2A, DIP2B, DMD, DNAH8, DNAJC5, DNMT1, DOCK11, DOCK9, DROSHA, DSCAM, DYNLL1, ECPAS, EGLN1, EHBP1, EHMT1, EIF2B3, EIF3M, EIF4G1, EIF4G2, ELOVL6, EML4, ERI1, ETF1, ETNK1,
ETV6, EXPH5, EZH1, FAM13A, FAM20B, FAM222B, FBXO11, FBXO28, FBXO42, FDFT1, FGF13, FHIT, FNDC3B, FOXK1, FOXK2, FRRS1, GAB2, GAPDH, GATAD2A, GATAD2B, GFPT1, GLMN, GLRX3, GNPAT, GOLPH3,
GPBP1, GPC5, GPCPD1, GPHRA, GRB2, GSE1, GSK3B, GTF2I, GTF3C1, GYS1, H2AZ2, H3C4, HBG2, HEATR1, HERC1, HINT1, HIPK2, HMBOX1, HNRNPA2B1, HNRNPF, HNRNPH1, HNRNPL, HP1BP3, HS2ST1, HSP90AA1,
HSP90AB1, HSPA13, HSPG2, IARS1, INPP4A, INPP5B, INTS9, IPO9, JAK1, JAK2, JARID2, JPT1, KCTD11, KDM2A, KDM5A, KHDC1, KHDC4, KIAA0319L, KIF13A, KLHL22, KMT2E, KRI1, KRT18, KRT8, LCLAT1,
LCOR, LEF1, LIMS1, LMNA, LNPK, LOC112694756, LONP1, LRBA, LRRC61, LSG1, LSM2, LYN, MAN1A1, MAN1A2, MAP3K3, MAP3K5, MAP4K3, MAP7, MAPK1, MAPKAP1, MARCHF6, MARF1, MARK2, MARK3, MAVS,
MBNL1, MBNL2, MCU, MDN1, MED12, MED13, MED13L, MEGF8, MEIS2, METAP1, METTL2A, MGAT5, MICAL3, MINDY2, MIPOL1, MKLN1, MLXIP, MMAB, MMS22L, MRPL1, MRPL13, MRPS34, MTCH1, MTMR3, MTPN,
MYB, MZT2A, NALF1, NAP1L1, NCKAP1, NDUFA10, NEK1, NF1, NFAT5, NFATC3, NFE2L2, NFIA, NIBAN1, NMRAL1, NNT, NPRL3, NR3C1, NSMCE2, NUDT3, NUFIP2, NUP42, NUP43, NUP58, NUP93, OFD1,
OGT, OSBPL8, OSBPL9, OTUD5, P4HA1, PA2G4, PABPC1, PANK3, PAPOLA, PCMTD1, PDE3B, PDSS2, PDXK, PDZD8, PGM3, PHACTR4, PHC3, PHF21A, PICALM, PIK3R4, PIP4K2A, PKIB, PKM, PLIN4, PMPCA,
POLA1, POLR3A, PPARD, PPIG, PPM1D, PPM1E, PPME1, PPP1CA, PPP1R21, PPP6R2, PPP6R3, PRCC, PRDX1, PRIM2, PRKAR2A, PRPF40A, PRRC2A, PSMA4, PSMD5, PTBP3, PTK2, PUM2, PUS7, QKI, RAB11FIP1,
RAB7A, RAD51B, RANBP10, RAP1B, RAPGEF2, RARS1, RBBP4, RBM39, RC3H1, RCOR1, RCOR3, RDX, RELN, RFC2, RFX7, RHBDD1, RHOBTB3, RICTOR, RNASEH1, RNF10, RNF149, RPL15, RTF1, RTN3, SAFB,
SAMSN1, SCAI, SCARB1, SCFD1, SCYL2, SELENOI, SEPTIN9, SERF2, SETX, SFPQ, SFXN1, SFXN5, SHTN1, SIPA1L3, SIRT2, SLC10A7, SLC19A1, SLC20A1, SLC20A2, SLC25A20, SLC35E2B, SLC38A1, SLC38A10, SLC39A3, SLC3A2,
SLC6A6, SMARCA4, SMARCAD1, SMC1A, SMC5, SMURF2, SMYD3, SNAP23, SND1, SOS1, SOX6, SP3, SPATA17, SPOP, SPOPL, SPRED1, SPRED2, SREBF2, SRPK1, SRSF4, SSBP3, SSH2, STAT5A, STAT5B, STK24,
STK40, STMN1, STRBP, STRN3, STX6, SUPT6H, SYNRG, TAC4, TAF1, TAF3, TASOR2, TBC1D4, TCF12, TCF7L2, TES, TET1, TGFBR3, THRAP3, TIAM2, TIMP1, TMCC1, TMEM127, TMEM131L, TMEM184B, TMEM209,
TMEM230, TMSB10, TNFAIP8, TNFRSF10A, TNIK, TNPO1, TNPO2, TNRC18, TNRC6B, TOP1, TPRN, TRAK1, TRIM24, TRIM27, TRIM33, TSLIG1, TTC27, TTLL11, TUBB, TWSG1, TXNIP, TXNL1, UBC, UBE2D2, UBE2K,
UBN1, UBN2, UBP1, UBR1, UBR4, UBR5, UBXN2A, UBXN4, UPF3A, UQCC1, USP25, USP3, USP32, USP34, USP7, VAPA, VDAC2, VMP1, VPS29, VPS51, VPS8, VRK1, WDFY2, WDPCP, WDR26,
WSB1, WWOX, XRCC5, XXYLT1, YDJC, YLPM1, YME1L1, YTHDC2, ZC3HC1, ZDHHC14, ZDHHC20, ZFPM2, ZFR, ZMYND8, ZNF280B, ZNF326, ZNF609, ZNF638, ZNF644, ZNF721, ZNF785, ZNF791, ZNF804B
